Chlorpyrifos
Homo sapiens, Enrichr library LINCS L1000 Chem Pert Consensus Sigs

Set type: genes differentially expressed after treatment with a drug or compound
Resource: https://maayanlab.cloud/sigcom-lincs/#/Download

Up-regulated or higher (243):
MSRB1, SH3BGR, GSTM3, PEX3, ZNF410, RAB21, LOX, LAMTOR3, TSPYL5, FHL1, CKS1B, TAC1, ACTR10, HSD11B1, UCHL3, TNFAIP6, ACYP2, SKP1, DCTPP1, ATG5, AUTS2, NEK7, COMMD10, AK4, RAB32,
SLC35A3, CD36, MREG, PFDN5, SKAP2, PLN, COL11A1, UCHL1, RPP30, MGAM, PNO1, LPL, MED28, THBS1, NR1D2, DNAJA3, GCH1, RARRES2, CAPZA2, TYRP1, POLR3K, SAR1B, RPA3, DUSP11, EPYC,
RPP40, HBB, COMP, TXNDC9, C7, DMAC2L, VCAM1, PTS, TMEM126B, HBD, PRKAR2B, PTGIS, CA2, TMEM33, CDO1, RAB4A, RBM7, HOPX, ACOT9, MSMO1, COPS4, LRRC17, LYPLA1, EFEMP1, GTF2B,
GULP1, PAM16, CITED2, COLEC11, DENND1B, CLC, NUSAP1, PLK1, FGFR3, BAD, CRYZ, COL10A1, CAVIN3, TCF21, RAD1, PLAC8, FKBP14, NAT1, DIXDC1, MRPL39, GAL, ADH1C, TGFBR2, CAMP, CD52,
RPS4Y1, PENK, BIRC5, NDUFS4, EAPP, REEP1, ATF3, MNAT1, CCDC59, FCER1A, CXCL14, POP4, RPL26L1, MRPL13, CNIH1, RBP4, KRT10, CAMK1, AOX1, FRY, PKM, FABP5, ADH5, POLE2, BBOX1,
G0S2, LY96, BANF1, LPAR1, TPM4, RAB8B, CDKN3, SSBP2, PHACTR2, RUVBL1, HEMK2, S100A8, TAGLN2, BHMT2, ELANE, RPL39L, KYAT3, METTL9, PLA2G2A, GPR37, CRYM, ITGAE, NSG1, GUCY1A1, RPRD1A,
CPVL, ARMCX1, BEX4, ATP6V1B2, COMMD8, LAMTOR5, PSTPIP2, SPINK1, POLB, GATM, KHDRBS3, GALNT6, MED27, VBP1, ATP5MG, MRPL17, DNAJC15, CYB5A, VAMP5, TIMM9, CASP4, ECHDC3, LRRC40, CYB5R1, SELENOW,
CGRRF1, GGH, IMPA2, JPT2, CILP, JPT1, PSMA6, MMP1, YIPF5, MAB21L2, GRPEL1, LTF, DDA1, CKS2, GCA, UGT2A3, EIF4E, EMP2, DCK, TMEM47, SMAGP, ME1, CHI3L1, PTX3, RSL24D1,
KLK5, ICAM3, SELENOT, DAB2, OSER1, TMEM38B, S100P, WASF1, MMP9, DEPP1, ACE2, MME, GNAI1, C1D, RBP1, PPP2R3A, DCN, SERPINB8, SNRPD2, TFPI, NRIP3, SLC25A46, RCAN2, NDFIP1, GEMIN2,
RNASE1, TRAPPC2L, BTG3, PEA15, COBLL1, CDC42EP3, ENG, LIMA1, SIVA1, S100A9, DNAJB9, TMEM50B, PPIE, POLR2I, DIPK1A, CRBN, CARHSP1, TMEM165

Down-regulated or lower (242):
DGKD, ZNF589, IL2RG, SLC36A1, COL7A1, FOXO4, AHNAK, CPS1, POU2AF1, GALNT12, PNISR, VEGFA, MICALL2, CPSF1, C3, TKTL1, DSP, TPD52, RBM25, MLPH, SCD5, CES3, NR2F1, PHLDA1, LRRFIP1,
AQP3, ARL4A, GPRC5B, CDC25B, BHLHE41, RSRP1, SLC25A37, SVIL, MAN1C1, CSAD, TGM2, CCNL1, GREB1, TESC, EIF3A, PAN2, DMXL2, WSB1, TCTA, ABCC5, ZNF318, ISLR, UTP14A, HECTD4, FNBP4,
SS18L1, PDLIM1, ALDH5A1, TFAP2C, PIP, TRIB2, CLK2, ZNF692, RNF144A, ZSWIM8, NFATC3, OPHN1, ARGLU1, CFTR, METRN, ITGB5, NCALD, PEBP1, ABCG2, MAGEA3, YTHDF1, TENT5A, LUC7L3, INPPL1, JAG1,
KHDC4, FN1, LEF1, TPR, P4HB, EIF4G1, SEC31B, MAMLD1, IRS2, PGGHG, RRAGA, ZNF638, LETMD1, PRKDC, RUNX3, VAMP1, RREB1, SMOX, CHD4, MAGEA6, SRRM2, CP, PNN, ANKRD10, UPF3B,
NFIB, ITK, SNRNP70, STC1, FAM50A, PMP22, NDRG3, CXCL5, CASP10, STX16, MX2, UPF3A, NINL, PARP6, CSGALNACT1, PCDH9, LAMB1, RRS1, PLXND1, NTS, ADCY1, NTRK2, MYH10, AUP1, PMEPA1,
CD79A, KLK10, TPCN1, ESF1, PANK2, GOLGA8A, RFX5, FKBP11, SYNM, THOC2, NCOA2, NOTCH2NLA, UCP2, CYP24A1, EIF5B, PCMTD2, FGL1, SPG11, LRP4, IKZF1, ACADVL, MICAL1, NKTR, TGFA, MUC4,
EIF5A, RIPK4, SRSF6, EPB41L2, CAPRIN2, ARID4B, RBM6, CHPT1, MXI1, LAMA5, RELB, GRIA2, TNFRSF10B, PDCD4, PYGB, GABBR1, PXN, MYBL1, SNX1, SLC24A3, NOP56, MAP3K4, NAV2, CEACAM7, NCOR2,
NPIPA1, APOD, MAFB, WDR6, ALDH1A3, TTC3, DDX17, ZC3H11A, LGALS1, PRP4K, EXOC7, ANKRD11, FUBP1, IGFBP5, PIEZO1, KLRK1, COL15A1, TNC, CDK5RAP3, SSX1, TIMELESS, FXR1, KLK11, SPG7, RNASET2,
OGT, OXA1L, ST6GAL1, ZMIZ1, UCKL1, PIM2, ENGASE, PLXNA1, GOLGA8H, REPIN1, IRS1, COL5A2, CHD7, JCHAIN, ZNF217, DPEP2, KCNN4, TARDBP, APBA2, PILRB, TARBP1, PGAP3, SCRIB, RRBP1, MZB1,
NISCH, COCH, SPEN, CCNL2, NBPF10, GSE1, ZNF395, ABL1, POLG2, PHIP, IGSF1, ERMP1, HMGCS1, KRT17, ADARB1, PTCH1, RALGDS
